Organism: Rattus norvegicus
Source: Enrichr library DrugMatrix
Set type: genes differentially expressed in rat or human cells and tissues after a compound
Resource: https://ntp.niehs.nih.gov/drugmatrix/

Up-regulated or higher (305):
Nisch Ube2g2 Mybpc3 Pitpnb Pxmp2 Jup Ndufb5 Snrk Tjp1 Rnf114 Ran Btf3 Shank3 Laptm4b Mcrip2 Tmpo Itgb1 Doc2g Nexn Emcn Emc10 Kansl3 Nap1l4 Esam Fbxo9
Copb2 Slc38a2 Ibsp Uhrf2 Pfdn5 Rrp7a Fzd5 Pccb Inpp5a Acta1 Marcksl1 Sec31a Srsf5 Tm9sf2 Sorbs2 Ubl3 Snn Ubr5 Plpp3 Vegfa Tubb5 Atp6v1f Gja1 Klf4 Ccdc80
Mpc1 Fblim1 Cxxc5 Vdac3 Cavin1 Gask1b Snrpb Babam1 Col14a1 Abcf2 Plk2 Arhgap18 Pan3 Adam10 Pklr Tmod3 Sec11a Eif2s1 Timm10 Hsbp1 Hk1 Mfn2 Nr3c1 Ube2b Acads
Rpsa Lage3 Cox7b Eif4g2 Wipf1 Tnni3 Tubb4b Phlda3 S100a16 Dyrk2 Nptxr Alox15 Rpl23 Lum Sdcbp Marcks Csde1 Slc25a4 Pacsin2 Col4a1 Fam111a Clcn1 Aoc3 Plcg1 Pecr
Tuba1b Tpm1 Igfbp6 Tagln2 Psma2 Smad5 Plxnd1 Itga7 Aifm1 Dusp2 Hmgn3 Macrod1 Timm13 Agrn Usp28 Plat Ivd Scn7a Zfp36l1 Myo1b Myh9 Cd36 Gnpat Dnaja2 Tpt1
Hmga2 Dusp7 Lamtor1 Kcna2 Alas2 Cyb5b Ackr3 Thada Fam98a Stt3b Gadd45gip1 Larp4b Acss2 Nrep Arl1 Cavin3 Dhdds Myl3 Ubqln4 Nsa2 Aqp7 Cox8b Ybx3 Pgam1 Cdkn2c
Prc1 Mims1 Tcp1 Eef1b2 Ptgfrn Lamb2 Pnrc2 Cul3 Pts Pdia3 Prph Kank1 Srsf11 Hspa5 Phpt1 Gpc1 Eef1g Fth1 Tprg1l Uqcrh Cyp4b1 Csrp1 Stmn1 Slc16a1 Akt1
P4hb Uso1 Rbis Vdac2 Sert1 Mrfap1 Ece1 Ppp1cb Gstp1 Wsb2 Mgmt Cxcl9 Pth2r Amfr Sparc Hnrnpk Spcs3 S100b Cltc Mgat1 Ldhal1 Rps8 Rbbp7 Atp5pb Gdi2
Calm3 Arf5 Plekhg5 Nedd4 LOC100910973 Tmem38a Prp2 Ldb3 Cpd Mrpl53 Zfp330 Ppp1r18 Pls3 Ltbp4 Col5a3 Sub1 Taldo1 Rack1 Guk1 Puf60 Nrbp2 Fhl2 Rpl39 Tnfsf12 Tfam
Irf1 Rps11 Ednra Gpihbp1 Ccnt2 Arf4 Id3 Apln Snw1 Col2a1 Canx Atp5f1d Rab5if Cryab Slc12a7 Hspe1 Tpm4 Bsg Tpm2 Hadh Vapb Secisbp2l Acadvl Sptbn1 Casq2
Zeb1 Ccng1 Pecam1 Rab6a H1f0 Polr2f Chrna1 Rpl10 Dennd5a Pgm5 Nme2 Fabp4 Postn Tgm2 Nid2 Trim35 Inha Eln Hnrnpf Sh2b1 Pgap6 Pde4dip C17h6orf62-ps1 Clk3 Hprt1
Myo9b Kmt5a Rpl6 LOC690109 Mrpl30 Cfap20 Akap12 Atp5f1c Atp5f1a Sulf2 Akr1a1 Ccni Mmp14 Mrpl41 Psma5 Cd48 Samm50 Kcnk3 Stk38 Adam15 Selenof Cpt1b Hand1 Mgll Ldha
Pebp1 Clpx Cisd1 Furin Dcn

Down-regulated or lower (295):
Abra Acaa2 Acadl Acat1 Acp6 Acsl1 Actn2 Adora3 Adprhl1 Afg3l2 Ahdc1 Akr1b1 Akt2 Alas1 Alpk3 Anapc11 Ankrd10 Ankrd46 Aopep Apoe Apoo Arhgap21 Arl2bp Atf3 Atp1b1
Atp5mc1 Atp5mc3 Atp5mf Baat Bag2 Bag3 Banf1 Bckdhb Bfar Bhlhe41 Bola3 Btbd1 Btg2 Bzw2 C18h18orf32 C1qb C1qc C20h6orf136 C7h8orf82 Ca14 Calm2 Capn15 Cav1 Ccdc141 Cd63
Cd74 Cebpd Chchd3 Chrac1 Chst10 Cidea Cisd3 Ckm Clic5 Coa5 Col4a5 Col6a3 Commd9 Cops4 Cops9 Copz2 Coq3 Cox10 Cox5a Cox6a2 Cpt2 Crat Cs Csrp3 Ctsd
Cycs Ddc Ddx24 Decr1 Depp1 Dhrs7c Dmac1 Dnajb9 Dram2 Dsp Echs1 Efr3a Egln1 Ehd4 Eif3h Eif5b-ps1 Emc2 Enc1 Etfb F8 Fahd2a Fh Fmc1 Fuom Gclm
Glod5 Golga7 Gpx3 Habp4 Hadhb Hccs Hdip1 Herpud1 Hhatl HIAT1 Hibadh Hikeshi Hip1 Hmgn1 Hopx Hrc Hrg Hspa8 Hspb6 Hspb7 Idh3g Il16 Inhbe Ints13 Irf2bpl
Isca1 Isg20l1 Isyna1 Itgb1bp2 Kgd4 Khdc4 Klc1 Klf6 Klf9 Pnp Lamp1 Lamtor2 Ldhb Lhfpl6 Lias Lman1 Lmcd1 Lmf2 Lmod2 LOC100125365 LOC120102456 LOC679725 Ltap1 Luc7l2 Lypla1
Maf1 Marchf6 Mcee Mdh1 Med1 Mef2a Mgat4b Mgp Mlip Mmp2 Mmrn2 Mrpl15 Mrpl16 Mrpl18 Mrpl27 Mrpl3 Mrps12 Mrps18a Mrps18b Mrps23 Mrps33 Mrps35 Mylk3 Mypn Ndufa10l1
Ndufa3 Ndufaf3 Ndufb11 Ndufb7 Ndufb8 Ndufs2 Ndufs7 Ndufv2 Nfib Nptn Nudt7 Obscn Ola1 Oxa1l Oxr1 Pabir1 Park7 Pcbp1 Pcca Pcmtd2 Pdcd2 Pdk4 Pdlim1 Pdlim3 Penk
Per1 Phospho1 Plaat3 Plbd1 Plpp7 Pnpla2 Pofut2 Popdc2 Prdx1 Prdx2 Prickle1 Prkar2a Prkra Prr14 Psmb7 Psmc2 Psmd2 Psmd4 Psme1 Ptgis Ptp4a3 Ptpn11 Qki Rab5a Rarres2
Rbm22 Rbmx Retsat Rexo2 RGD1561181 Rhoa Rnase4 Rnf10 Rnf7 Rpl12 Rpl29 Rpl32 Rpl35a Rps20 Rsrc2 Rtl8a Scp2 Sdhb Sesn1 Sh3bgr Slc25a3 Slc25a30 Slc35f5 Slc4a1ap Slpi
Smap2 Smim3 Smpd1 Sorbs1 Sparcl1 Spink8 Spop Stat3 Suclg1 Sult1e1 Dst Tacr1 Tars2 Tcf4 Tle5 Tmcc2 Tmed2 Tmem41a Tmem65 Tnfaip1 Tnks2 Tnni3k Tns1 Tob2 Tomm22
Tpd52l1 Trappc2l Tsc22d3 Tsc22d4 Ttc1 Txlnb Txn1 Txnip Ucp2 Uqcc2 Uqcrc2 Usp2 Vim Wbp1l Xirp1 Ywhah Zdhhc4 Zfand6 Zfp219 Zfx

Gene list: Pioglitazone-1500 mg/kg in Corn Oil-Rat-Heart-1d
